Organism: Homo sapiens
Source: Enrichr library LINCS L1000 Chem Pert
Set type: genes differentially expressed after treatment with a drug or compound
Resource: https://clue.io/

Up-regulated or higher (86):
AAGAB ABCA4 ABCB6 ALG8 ANKRA2 ANKRD36BP2 AP3D1 ARID4A ATP1B1 ATP2C1 ATRX AVP BAZ2A BCR BRAP C5 CACNB2 CBX3 CCDC25 CCKBR CDC40 CLEC4M DDX4 DICER1 DKC1
DST EIF3M ERC2 ETHE1 FKBP1A FOXM1 FPGS GNL3L GSTZ1 GYG2 HSP90B1 IFNA2 IGHM IRS4 LHX1 LMO4 LSM14A MBD3 MPC2 NQO2 NR0B2 NTRK2 NUDT21 OTOF P4HTM
PAGR1 PCK2 PIK3R3 PLSCR2 PLSCR4 PLXDC1 PLXNA1 PODXL PRX PTK2B RFPL2 RFX1 RIMS2 RNASEH2A RPL18 SERPINB13 SH3BP5 SIKE1 SLC22A1 SLC29A1 SLC30A10 SLC38A6 SLC38A7 SLC3A2 SNAPC3
SOD2 SPINK2 SPPL2B SRC SRPK3 SSTR3 TAFAZZIN WASHC3 XK ZPBP ZSCAN12

Down-regulated or lower (111):
DUSP1, CENPS, NRTN, DLGAP1, CD164, CAPNS1, LHCGR, CLN3, XBP1, HLA-DRA, NPAS2, ERGIC3, KCND3, ALDH7A1, LOC100170939, EYA2, ETF1, GFPT1, DPT, CYLC1, PPFIBP2, SMYD3, ASGR2, ATP8B2, CREBBP,
TMEM97, HPCAL4, GGA2, DOCK9, B3GALT1, LOC100508797, COCH, CASP2, COX7B, DCAF11, KIAA0509, C6orf62, CD47, KCNK5, ZWILCH, CNOT6, HBS1L, ABI2, HS6ST1, ASCC3, HFE, CSTF1, KYAT3, ABCD3, FXYD7,
HSPG2, IDH1, ECPAS, DRD1, ENPP1, ARHGAP11A, PHC1, TCF12, FERMT2, TEAD3, PPIA, IDH2, PPIL2, CDY1, ACOX1, IGFBP1, KLK13, MARF1, COPE, LINC01565, RAI14, EIF1AX, ZNF816, COX7A2, NOC2L,
RADX, ANAPC5, GAR1, NRSN2, AMDHD2, RETREG2, IL1R1, CCDC33, RPAP1, SKP1, IPO9, PIN1, RRN3, IGFBP2, TGFBR2, ENSA, OR2W1, CAPRIN1, CCL18, COPZ1, CPSF7, METTL4, RAB27A, PDIA6, CDC14B,
DNASE2, SMAD3, LST1, CDC42BPA, CCDC40, GRM5, CLU, MRPS16, DTX2, ANGPT2, PROS1

Set: CPC006 NCIH2073 6H-parthenolide-20.0
